# LJP006 LNCAP 24H-WZ-4-145-3.33

Organism: Homo sapiens
Source: Enrichr library LINCS L1000 Chem Pert
Set type: genes differentially expressed after treatment with a drug or compound
Resource: https://clue.io/

Up-regulated or higher (35):
- AAMDC (adipogenesis associated Mth938 domain containing)
- ADH1B (alcohol dehydrogenase 1B (class I), beta polypeptide)
- ALCAM (activated leukocyte cell adhesion molecule)
- AMACR (alpha-methylacyl-CoA racemase)
- BEX1 (brain expressed X-linked 1)
- BHLHE41 (basic helix-loop-helix family member e41)
- CD36 (CD36 molecule (CD36 blood group))
- CRISP3 (cysteine rich secretory protein 3)
- CYP1B1 (cytochrome P450 family 1 subfamily B member 1)
- DSP (desmoplakin)
- EMP1 (epithelial membrane protein 1)
- FAM171A1 (family with sequence similarity 171 member A1)
- FYB1 (FYN binding protein 1)
- HP (haptoglobin)
- IFITM1 (interferon induced transmembrane protein 1)
- IGFBP3 (insulin like growth factor binding protein 3)
- INHBA (inhibin subunit beta A)
- JADE2 (jade family PHD finger 2)
- KCNMA1 (potassium calcium-activated channel subfamily M alpha 1)
- LDOC1 (LDOC1 regulator of NFKB signaling)
- MAL (mal, T cell differentiation protein (MAL blood group))
- MAN2A1 (mannosidase alpha class 2A member 1)
- MAP7 (microtubule associated protein 7)
- MMP9 (matrix metallopeptidase 9)
- NEAT1 (nuclear paraspeckle assembly transcript 1)
- PLEKHB1 (pleckstrin homology domain containing B1)
- QPCT (glutaminyl-peptide cyclotransferase)
- RPS6KA2 (ribosomal protein S6 kinase A2)
- SDC4 (syndecan 4)
- SERPINI1 (serpin family I member 1)
- SRGN (serglycin)
- TPP1 (tripeptidyl peptidase 1)
- TRPS1 (transcriptional repressor GATA binding 1)
- TSPYL5 (TSPY like 5)
- WFDC2 (WAP four-disulfide core domain 2)

Down-regulated or lower (46):
CDC6, TOP2A, UBE2C, CDC25A, TUBB2A, NEK2, MAPK6, PCLAF, NFIB, TYMS, GINS2, TPX2, PLK1, GTSE1, DHRS2, CEP55, CDC20, MCM7, CKS2, DEPP1, HILPDA, GPM6B, PRC1, MRPS2, CDK1,
TUBB, MCM6, PARP2, CENPA, H2AX, FOXM1, KPNA2, UBE2S, ARPP19, CCNA2, VDAC1, EBP, AURKB, RPL39L, HOXB7, RPIA, RFC2, KIF20A, DTL, NUSAP1, BIRC5
